# NUDT11

Organism: Homo sapiens
Source: CM4AI KOLF21J CRISPRi Gene Perturbation Atlas, Harmonizome

Up-regulated genes (229):
A1CF, ABCA9, ABTB1, ADGRL3, AKR7L, ALB, AMTN, APELA, APOBEC3H, APOL3, AREL1, ARFGEF3, ARHGEF15, ARHGEF6, ARL5C, ATP5F1C, B3GNT6, C12orf57, C17orf113, C2CD4A, CAMK2A, CARD6, CBFA2T2, CCDC116, CCDC13,
CCN6, CCR3, CD177, CD1D, CENATAC, CGA, CHAD, CHMP2B, CHRDL1, CHRM1, CKM, CLDN34, CLEC18B, CLEC1A, CLEC7A, CLPSL2, CNTNAP4, COL20A1, COL22A1, CRB1, CRYBA4, CYP2A6, CYTH2, DEFB109B, DENND2D,
DHH, DHRS1, DMRT1, DNAJB13, E2F3, ELK4, ELSPBP1, EMX1, ENTREP1, EOMES, EPHB3, FAM163A, FAM20B, FBXL2, FGFRL1, FMOD, FTO, GAB4, GALNTL5, GATA1, GCOM1, GH1, GJC3, GLOD5, GLS,
GOLGA8J, GREM1, GSTM5, GTF2A1L, H2AC25, H2BC1, H4C14, HAND1, HES5, HHLA1, HLA-DPA1, HLA-DRB5, HNF1A, HNRNPAB, IDH3G, IFITM10, IKZF2, IL13, IL6, INSYN1, IQCF3, IRAK1, ISL2, ITGAL, ITIH3,
ITK, IZUMO4, KCTD21, KLF5, KLHDC3, KLK4, KLK9, KRT23, KRTAP5-11, LDHAL6B, LHX2, LOC124900192, LPIN1, LRRC43, LRRC63, LRRC74B, MAEL, MBOAT4, MC5R, METTL6, MLN, MOS, MROH2A, MTLN, MYH15,
MYO7A, NAA30, NAPSA, NIN, NKX6-2, NLK, NLRP14, NPR3, NPY2R, NR1H4, OASL, OC90, OOSP1, OR10AG1, OR1B1, OR2AT4, OR51A7, OTP, P2RY8, PADI4, PCDHB9, PCDHGB7, PDYN, PECAM1, PFN2,
PHACTR3, PIWIL3, PMCH, PNPLA8, POU3F2, PPP1R3G, PRM1, PRMT6, PRND, PROC, PRR35, PRSS22, PRTN3, PSG8, PTAR1, PTGER1, PTPN21, PTTG2, RARB, REM1, RGS11, RGS21, RNF169, RSAD2, SAMD8,
SART1, SCNN1D, SDR16C5, SELE, SERTM2, SKIL, SLC17A8, SLC22A10, SLC22A7, SLITRK1, SNAI2, SNTN, SOSTDC1, SOWAHB, SPAG9, SPATA31F1, SPINK14, SPP2, SSTR3, STOML3, STYXL2, TADA3, TBC1D3L, TBX2, TBXT,
TCTN1, TEX35, TEX36, TGM6, THEMIS, THPO, TMEM132D, TMEM225, TMPRSS4, TP53I11, TREX2, TRMU, TTC21B, TTC36, UBE2O, UMOD, UNC13C, UQCRB, USP26, VENTX, VPS35L, VSIR, WDFY4, WDR64, WFDC9,
ZNF138, ZNF532, ZNF682, ZNF843
